Chlamydia trachomatis_human_trans-cervical endometrial_GSE41075_microbe:272
Homo sapiens, Enrichr library Microbe Perturbations from GEO

Study: GSE41075
Set type: genes differentially expressed after infection
Resource: http://www.ncbi.nlm.nih.gov/geo/

Up-regulated or higher (238):
ACSL5, ADM, ALOX5AP, ANXA1, APOD, APOL1, ARPC3, ASRGL1, ATP1A1, ATP5IF1, ATP8B1, B2M, B4GALT4, BCL2A1, BHLHE40, BIRC3, BNIP3L, C3, CALM2, CCL18, CCL3, CCL4, CD47, CD53, CD59,
CD74, CD9, CFB, CILP, CKB, CLU, CNDP2, CP, CREG1, CSRP2, CST1, CTSB, CTSL, CXCL1, CXCL8, CXCR2, CYAT1, CYB5A, DDIT4, DHRS7, DNAJC15, DSTNP2, EEF1B2, EIF4A2, EMC7,
ERO1A, F3, FBXW12, FCER1G, FCGR2A, FCGR2C, FCGR3A, FCGR3B, FGF9, FKBP5, FKSG49, FTL, G0S2, GABRP, GADD45A, GADD45B, GBP2, GLUL, GMFG, GNG11, GNLY, GPNMB, GPX3, GSTO1, GZMA,
GZMB, HAUS2, HBA1, HBB, HBG2, HCAR3, HERPUD1, HINT1, HLA-B, HLA-DPB1, HLA-DRA, HLA-DRB1, HLA-DRB5, HLA-E, HMGCR, HMOX1, HNRNPA1L2, HUWE1, ICAM1, IDH1, IDO1, IER3, IFI30, IGFBP3, IGFBP6,
IGLV1-44, IL1B, IL1R1, IL1RN, INHBA, ITGB6, ITGB8, JADE1, JUNB, KRT18, KRT19, KRT7, LAPTM5, LCN2, LCP2, LDHA, LDHB, LGALS3, LINC00623, LITAF, LOC100286895, LTF, MAFF, MME, MMP1,
MMP10, MMP26, MMP3, MMP7, MNDA, MT1F, MT2A, MUC5AC, MUC5B, MYL12B, NDRG1, NFIL3, NGRN, NKG7, NNMT, NOTCH2NLA, NPM1, OFD1, OPHN1, PAEP, PDZK1IP1, PFDN5, PFKP, PLA2G2A, PLAAT4,
PLAT, PLAUR, PLEK, PNO1, PNRC1, PODXL, PPA1, PPBP, PRKX, PRKY, PROM1, PRR11, PTGDS, PTGS1, PTN, PTPRO, PTS, RAP1B, RESF1, RGS2, RHOB, RIN2, RNASET2, RPL13A, RPL13AP6,
RPL19, RPL21, RPL24, RPL30, RPL35A, RPL36A, RPS12, RPS15A, RPS18, RPS25, RPS27A, RPS3A, S100A10, S100A8, S100A9, SAA2, SAT1, SCGB1D2, SCGB2A1, SCGB2A2, SEC61G, SERPINA1, SERPINA3, SERPINA5, SERPINE1,
SIK1, SINHCAF, SLC16A6, SLC2A14, SLC2A3, SLC39A14, SLPI, SOCS3, SOD2, SPP1, SRGN, SST, STC1, TACSTD2, TCIM, TCTN2, TFPI2, THBS2, TIMP1, TIMP3, TM4SF1, TMSB4X, TNFRSF11B, TNFSF10, TOMM7,
TPD52L1, TPSB2, TPT1, TRBC1, TRDV3, TREM1, TRMT112, TYROBP, WARS1, WFDC2, ZDHHC11, ZFP36, ZNF721

Down-regulated or lower (362):
ACTB, ACTG1, ADAR, ADNP, AKT2, ALCAM, ALDH1A1, ALDH1A2, AMD1, ANP32B, ANTXR1, APEX1, ARF4, ARL6IP1, ARMCX2, ARMCX3, ARMCX6, ARPC5, ATP5F1A, ATP5MC3, ATP5ME, ATP5MF, ATP5PO, ATP6V0E1, BASP1,
BEX3, BLOC1S5, BOLA2B, BRD2, CANX, CAPNS1, CAPRIN1, CCND2, CCNK, CD24, CD248, CDH11, CDK2AP1, CFL1, CHCHD2, CKAP4, CKS2, CLTC, COL1A1, COL1A2, COL3A1, COL5A1, COL5A2, COL6A1, COX5A,
COX6B1, COX7A1, COX7B, CPM, CRELD2, CRIP1, CTBP1, CTNNB1, CXCL14, CYB5R3, CYCS, CYFIP1, DDOST, DDX17, DDX6, DEFB1, DEK, DIO2, DNAJC10, DYNLT3, EDNRA, EEF1A1, EEF1A1P9, EEF2, EHF,
EIF5A, ELOB, ENTPD3, EPB41L2, FAM169A, FAM3C, FAU, FBLN5, FBN1, FJX1, FKBP11, FOSB, FSTL1, GAPDH, GASK1B, GCSHP5, GJA1, GLIPR1, GNAS, GNG10, GOLGA8A, GOLM1, GRN, GSTP1, GTF2I,
GUSB, H1-1, H1-3, H1-4, H2AC13, H2AC14, H2AZ1, H2BC10, H2BC12L, H2BC6, H2BC7, H3C2, H4C11, H4C12, H4C3, H4C5, HLA-A, HLA-DMB, HMGB1, HMGN1, HMGN2, HNRNPA0, HNRNPA1P10, HNRNPA3, HNRNPH1,
HNRNPK, HSD17B4, HSP90AA1, HSP90B1, HSPA1A, HSPA5, HSPA8, HSPB1, HSPB6, IARS1, IER2, IFI6, IFITM3, IGF1, IGFBP4, IGFBP5, IGHG1, IGHV4-59, IGLC7, IGLJ3, ILK, INHBC, ISG15, ISLR, ITGA6,
ITM2B, JAM2, JPT2, JUN, JUND, KHDRBS1, LAMB1, LAMC1, LAMP1, LAPTM4B, LEF1, LGALS1, LGALS3BP, LOC100507328, LOC100508591, LOC100509558, LOC100510525, LOC399491, LOC652493, LTBP1, LUM, MAP4K3, MARCKS, MARCKSL1, MDH1,
MDK, MEST, MFGE8, MGP, MIF, MMP11, MORF4L1, MORF4L2, MRPL52, MYL9, MZT2A, NACA, NDN, NDUFA3, NDUFB1, NFIC, NID1, NONO, NOP53, NPIPA1, NPIPB5, NR2F2, NREP, NRIP1, NUCKS1,
NUDT21, NUTF2, ODC1, OGN, OLFML3, OVGP1, P2RY14, P4HA1, PABPC1, PABPC3, PAGE4, PALLD, PAMR1, PAPSS1, PCOLCE, PCSK5, PDIA3, PDIA4, PDIA6, PDLIM1, PENK, PFDN4, PFN1, PGR, PGRMC1,
PKD1P1, PLPP1, POLR2J, POLR2J4, PPDPF, PPIB, PPIC, PPP2CA, PRCP, PRKACB, PRPF19, PRSS23, PTCH1, PTENP1, PTGES3, PTMA, PTMAP5, PTTG1IP, RAC1, RBBP4, RBBP7, RHOA, RPL11, RPL13, RPL18,
RPL18AP3, RPL27, RPL28, RPL32, RPL35, RPL36, RPL37, RPL38, RPL39, RPL4, RPL41, RPL6, RPL8, RPL9, RPLP0, RPLP1, RPLP2, RPN2, RPS11, RPS14P3, RPS15, RPS19, RPS2, RPS21, RPS24,
RPS27, RPS29, RPS4X, RPS5, RPS9, RRM2, RTL8C, RTN4, SAC3D1, SDC2, SEC31A, SEC61B, SEPTIN2, SERPINH1, SET, SETP4, SFPQ, SFRP1, SFRP4, SGK1, SHMT2, SIDT2, SLC35E2B, SLC39A6, SLC47A1,
SORD, SP3, SPATA20, SRSF1, SSR1, SSR2, SSR3, SSR4, STX18, SYNCRIP, TAX1BP3, TBCE, TCF4, TGFB1I1, TGFBI, THY1, TIMM8B, TMA7, TMED10, TMED2, TMEM106B, TMEM258, TOP2A, TPBG, TPM1,
TPM2, TPM4, TRAM1, TRH, TRIB2, TRIOBP, TRMT5, TTC3, TUBA1A, TUBA1B, TUBA1C, TUBB, TUBB2A, TUBB6, TUG1, UBA1, UBC, UBE2C, UBL5, UBQLN2, UQCR11, VAPA, VCAN, VIM, WDR6,
WDR82, WFS1, WSB2, WT1, XAF1, XCL2, XIST, XPO1, YWHAB, YWHAQ, ZMIZ1, ZYX
